Organism: Homo sapiens
Source: Harmonizome dataset Carcinogenome Chemical Perturbation Carcinogenicity Signatures
Set type: small molecule perturbation
Association: gene-small molecule perturbation associations by differential expression of gene following small molecule perturbation
Measurement: gene expression by L1000 assay

Increased expression (70):
- HMOX1 (heme oxygenase 1)
- TXNRD1 (thioredoxin reductase 1)
- ABHD4 (abhydrolase domain containing 4, N-acyl phospholipase B)
- CAPN1 (calpain 1)
- NUCB2 (nucleobindin 2)
- GARRE1 (granule associated Rac and RHOG effector 1)
- LYN (LYN proto-oncogene, Src family tyrosine kinase)
- ALAS1 (5'-aminolevulinate synthase 1)
- ST3GAL5 (ST3 beta-galactoside alpha-2,3-sialyltransferase 5)
- WIF1 (Wnt inhibitory factor 1)
- SQSTM1 (sequestosome 1)
- CCNA1 (cyclin A1)
- CRELD2 (CRELD disulfide isomerase 2)
- SYNE2 (spectrin repeat containing nuclear envelope protein 2)
- MINDY1 (MINDY lysine 48 deubiquitinase 1)
- MUC1 (mucin 1, cell surface associated)
- GLRX (glutaredoxin)
- SLC2A6 (solute carrier family 2 member 6)
- METTL25B (methyltransferase like 25B)
- IGFBP3 (insulin like growth factor binding protein 3)
- POLD4 (DNA polymerase delta 4, accessory subunit)
- UGT1A10 (UDP glucuronosyltransferase family 1 member A10)
- LOC114841035 (uncharacterized LOC114841035)
- UGDH (UDP-glucose 6-dehydrogenase)
- NFATC3 (nuclear factor of activated T cells 3)
- IRF9 (interferon regulatory factor 9)
- SLC38A10 (solute carrier family 38 member 10)
- IL23A (interleukin 23 subunit alpha)
- PON3 (paraoxonase 3)
- IDH1 (isocitrate dehydrogenase (NADP(+)) 1)
- AGR2 (anterior gradient 2, protein disulphide isomerase family member)
- NFE2 (nuclear factor, erythroid 2)
- CALCOCO1 (calcium binding and coiled-coil domain 1)
- FDFT1 (farnesyl-diphosphate farnesyltransferase 1)
- LCK (LCK proto-oncogene, Src family tyrosine kinase)
- NMRK1 (nicotinamide riboside kinase 1)
- PRSS16 (serine protease 16)
- PGPEP1 (pyroglutamyl-peptidase I)
- SIRT7 (sirtuin 7)
- CYP4F11 (cytochrome P450 family 4 subfamily F member 11)
- SDF2L1 (stromal cell derived factor 2 like 1)
- CD3E (CD3 epsilon subunit of T-cell receptor complex)
- SCPEP1 (serine carboxypeptidase 1)
- ANO10 (anoctamin 10)
- CYP4B1 (cytochrome P450 family 4 subfamily B member 1)
- SLC67A1 (solute carrier family 67 member 1)
- RGCC (regulator of cell cycle)
- RASL11B (RAS like family 11 member B)
- IL21R (interleukin 21 receptor)
- ARSA (arylsulfatase A)
- SLC16A2 (solute carrier family 16 member 2)
- CDC50B (cell division cycle 50 P4-ATPase accessory subunit B)
- DEPDC5 (DEP domain containing 5, GATOR1 subcomplex subunit)
- HHIPL2 (HHIP like 2)
- UBE2L6 (ubiquitin conjugating enzyme E2 L6)
- CRABP2 (cellular retinoic acid binding protein 2)
- DUSP4 (dual specificity phosphatase 4)
- USP18 (ubiquitin specific peptidase 18)
- TIMM17B (translocase of inner mitochondrial membrane 17B)
- EPHX1 (epoxide hydrolase 1)
- CST1 (cystatin SN)
- GNA14 (G protein subunit alpha 14)
- DAD1 (defender against cell death 1)
- PTPN7 (protein tyrosine phosphatase non-receptor type 7)
- SLC12A7 (solute carrier family 12 member 7)
- MYH9 (myosin heavy chain 9)
- GSTA1 (glutathione S-transferase alpha 1)
- MAP3K11 (mitogen-activated protein kinase kinase kinase 11)
- AMT (aminomethyltransferase)
- GLOD4 (glyoxalase domain containing 4)

Decreased expression (121):
- CCNB2 (cyclin B2)
- DCK (deoxycytidine kinase)
- UBE2C (ubiquitin conjugating enzyme E2 C)
- SMNDC1 (survival motor neuron domain containing 1)
- PCNA (proliferating cell nuclear antigen)
- THAP11 (THAP domain containing 11)
- PSRC1 (proline and serine rich coiled-coil 1)
- PLK1 (polo like kinase 1)
- EZH2 (enhancer of zeste 2 polycomb repressive complex 2 subunit)
- PPP2R3C (protein phosphatase 2 regulatory subunit B''gamma)
- CLPX (caseinolytic mitochondrial matrix peptidase chaperone subunit X)
- AURKA (aurora kinase A)
- VDAC1 (voltage dependent anion channel 1)
- CCNA2 (cyclin A2)
- PSIP1 (PC4 and SRSF1 interacting protein 1)
- KDM3A (lysine demethylase 3A)
- UFM1 (ubiquitin fold modifier 1)
- POLR2I (RNA polymerase II subunit I)
- SNRPB2 (small nuclear ribonucleoprotein polypeptide B2)
- FABP5 (fatty acid binding protein 5)
- RNASE7 (ribonuclease A family member 7)
- ARPP19 (cAMP regulated phosphoprotein 19)
- PRELID3B (PRELI domain containing 3B)
- MAD2L1 (mitotic arrest deficient 2 like 1)
- KIF14 (kinesin family member 14)
- CDCA4 (cell division cycle associated 4)
- SNRPB (small nuclear ribonucleoprotein polypeptides B and B1)
- IDH3B (isocitrate dehydrogenase (NAD(+)) 3 non-catalytic subunit beta)
- STMN1 (stathmin 1)
- TOP2A (DNA topoisomerase II alpha)
- KIF1B (kinesin family member 1B)
- PARP2 (poly(ADP-ribose) polymerase 2)
- RPP30 (ribonuclease P/MRP subunit p30)
- HDAC2 (histone deacetylase 2)
- TPX2 (TPX2 microtubule nucleation factor)
- PPP1R8 (protein phosphatase 1 regulatory subunit 8)
- POLE2 (DNA polymerase epsilon 2, accessory subunit)
- CDK1 (cyclin dependent kinase 1)
- BIRC5 (baculoviral IAP repeat containing 5)
- PCCB (propionyl-CoA carboxylase subunit beta)
- ECD (ecdysoneless cell cycle regulator)
- PFN1 (profilin 1)
- RUVBL1 (RuvB like AAA ATPase 1)
- KIF20A (kinesin family member 20A)
- GEMIN2 (gem nuclear organelle associated protein 2)
- HSPA14 (heat shock protein family A (Hsp70) member 14)
- CAPZA2 (capping actin protein of muscle Z-line subunit alpha 2)
- ITGAE (integrin subunit alpha E)
- GTF2A2 (general transcription factor IIA subunit 2)
- SUV39H1 (SUV39H1 histone lysine methyltransferase)
- DNTTIP2 (deoxynucleotidyltransferase terminal interacting protein 2)
- MCM3 (minichromosome maintenance complex component 3)
- SPDL1 (spindle apparatus coiled-coil protein 1)
- KIF4A (kinesin family member 4A)
- RPL39L (ribosomal protein L39 like)
- CD320 (CD320 molecule)
- EXOSC9 (exosome component 9)
- RACGAP1 (Rac GTPase activating protein 1)
- GTPBP8 (GTP binding protein 8)
- YKT6 (YKT6 vesicular SNARE protein)
- ARPC5 (actin related protein 2/3 complex subunit 5)
- MED4 (mediator complex subunit 4)
- HJURP (Holliday junction recognition protein)
- LRIG1 (leucine rich repeats and immunoglobulin like domains 1)
- NXT1 (nuclear transport factor 2 like export factor 1)
- TBCCD1 (TBCC domain containing 1)
- TACC3 (transforming acidic coiled-coil containing protein 3)
- CRYZ (crystallin zeta)
- NUP85 (nucleoporin 85)
- SPPL2A (signal peptide peptidase like 2A)
- MTERF3 (mitochondrial transcription termination factor 3)
- CERS1 (ceramide synthase 1)
- INPP1 (inositol polyphosphate-1-phosphatase)
- PNRC2 (proline rich nuclear receptor coactivator 2)
- CDCA8 (cell division cycle associated 8)
- AAR2 (AAR2 splicing factor)
- PPIE (peptidylprolyl isomerase E)
- TOMM34 (translocase of outer mitochondrial membrane 34)
- ADNP (activity dependent neuroprotector homeobox)
- RALGAPB (Ral GTPase activating protein non-catalytic subunit beta)
- PARG (poly(ADP-ribose) glycohydrolase)
- ZNF106 (zinc finger protein 106)
- UBA2 (ubiquitin like modifier activating enzyme 2)
- EIF4E (eukaryotic translation initiation factor 4E)
- PPM1D (protein phosphatase, Mg2+/Mn2+ dependent 1D)
- CCNF (cyclin F)
- CCNB1 (cyclin B1)
- MED7 (mediator complex subunit 7)
- FRG1 (FSHD region gene 1)
- STXBP3 (syntaxin binding protein 3)
- SOCS5 (suppressor of cytokine signaling 5)
- CDK4 (cyclin dependent kinase 4)
- SEC23A (SEC23 homolog A, COPII component)
- DBR1 (debranching RNA lariats 1)
- TNNC1 (troponin C1, slow skeletal and cardiac type)
- DNAJA3 (DnaJ heat shock protein family (Hsp40) member A3)
- CETN3 (centrin 3)
- PPID (peptidylprolyl isomerase D)
- THOC7 (THO complex subunit 7)
- DBF4 (DBF4-CDC7 kinase regulatory subunit)
- NUSAP1 (nucleolar and spindle associated protein 1)
- DCPH1 (damage control phosphatase 1)
- COMMD3-BMI1 (COMMD3-BMI1 readthrough)
- BICD2 (BICD cargo adaptor 2)
- AUNIP (aurora kinase A and ninein interacting protein)
- HADH (hydroxyacyl-CoA dehydrogenase)
- CPEB1 (cytoplasmic polyadenylation element binding protein 1)
- TMEM38B (transmembrane protein 38B)
- PSMD6 (proteasome 26S subunit, non-ATPase 6)
- UQCC1 (ubiquinol-cytochrome c reductase complex assembly factor 1)
- TIMM8A (translocase of inner mitochondrial membrane 8A)
- PTK2 (protein tyrosine kinase 2)
- LBR (lamin B receptor)
- CCDC59 (coiled-coil domain containing 59)
- NIPSNAP2 (nipsnap homolog 2)
- DSN1 (DSN1 component of MIS12 kinetochore complex)
- INTS12 (integrator complex subunit 12)
- CYCS (cytochrome c, somatic)
- GPN3 (GPN-loop GTPase 3)
- CIAPIN1 (cytokine induced apoptosis inhibitor 1)
- MNAT1 (MNAT1 component of CDK activating kinase)

Gene set: CRCGN015_MCF10A.WT.HP_24H:E17
propyl gallate 33.49 um perturbation at 24 h in MCF10A.WT.HP (Carcinogenome)
